# CPC006 H1299 6H-BRD-K92301463-10.0

Organism: Homo sapiens
Source: Enrichr library LINCS L1000 Chem Pert
Set type: genes differentially expressed after treatment with a drug or compound
Resource: https://clue.io/

Up-regulated or higher (84):
- HDGFL3 (HDGF like 3)
- SYNGR3 (synaptogyrin 3)
- HSPH1 (heat shock protein family H (Hsp110) member 1)
- CCNF (cyclin F)
- SNAPC3 (small nuclear RNA activating complex polypeptide 3)
- AMZ2 (archaelysin family metallopeptidase 2)
- CRYGC (crystallin gamma C)
- MELK (maternal embryonic leucine zipper kinase)
- UTP25 (UTP25 small subunit processome component)
- ZWINT (ZW10 interacting kinetochore protein)
- MPC2 (mitochondrial pyruvate carrier 2)
- H2BC12 (H2B clustered histone 12)
- PKLR (pyruvate kinase L/R)
- IFNA2 (interferon alpha 2)
- ADSS2 (adenylosuccinate synthase 2)
- ARG2 (arginase 2)
- RITA1 (RBPJ interacting and tubulin associated 1)
- WNT7A (Wnt family member 7A)
- NUDT7 (nudix hydrolase 7)
- ADAMTS12 (ADAM metallopeptidase with thrombospondin type 1 motif 12)
- MOCS2 (molybdenum cofactor synthesis 2)
- APOE (apolipoprotein E)
- SOX11 (SRY-box transcription factor 11)
- HFE (homeostatic iron regulator)
- CHAF1B (chromatin assembly factor 1 subunit B)
- AMT (aminomethyltransferase)
- NR0B2 (nuclear receptor subfamily 0 group B member 2)
- TBC1D1 (TBC1 domain family member 1)
- ZXDC (ZXD family zinc finger C)
- ATP6V0E1 (ATPase H+ transporting V0 subunit e1)
- FOXG1 (forkhead box G1)
- CEP76 (centrosomal protein 76)
- EML3 (EMAP like 3)
- RPL18 (ribosomal protein L18)
- RPA1 (replication protein A1)
- UBQLN2 (ubiquilin 2)
- RGS5 (regulator of G protein signaling 5)
- PKP3 (plakophilin 3)
- COL11A2 (collagen type XI alpha 2 chain)
- RTCB (RNA 2',3'-cyclic phosphate and 5'-OH ligase)
- PTK2B (protein tyrosine kinase 2 beta)
- VDAC1 (voltage dependent anion channel 1)
- SLC38A7 (solute carrier family 38 member 7)
- SLC27A3 (solute carrier family 27 member 3)
- TOMM70 (translocase of outer mitochondrial membrane 70)
- TBKBP1 (TBK1 binding protein 1)
- TMED10 (transmembrane p24 trafficking protein 10)
- ADM (adrenomedullin)
- DIAPH2 (diaphanous related formin 2)
- ERLIN1 (ER lipid raft associated 1)
- ALDOB (aldolase, fructose-bisphosphate B)
- DNAH9 (dynein axonemal heavy chain 9)
- GAPDH (glyceraldehyde-3-phosphate dehydrogenase)
- BBX (BBX high mobility group box domain containing)
- FNBP1 (formin binding protein 1)
- DICER1 (dicer 1, ribonuclease III)
- ZWILCH (zwilch kinetochore protein)
- ZXDB (zinc finger X-linked duplicated B)
- PLXDC1 (plexin domain containing 1)
- DVL1 (dishevelled segment polarity protein 1)
- HNF4A (hepatocyte nuclear factor 4 alpha)
- APEH (acylaminoacyl-peptide hydrolase)
- CDHR1 (cadherin related family member 1)
- PHGDH (phosphoglycerate dehydrogenase)
- WSB2 (WD repeat and SOCS box containing 2)
- CLEC16A (C-type lectin domain containing 16A)
- NIPSNAP1 (nipsnap homolog 1)
- HADHB (hydroxyacyl-CoA dehydrogenase trifunctional multienzyme complex subunit beta)
- ZSWIM1 (zinc finger SWIM-type containing 1)
- HSP90B1 (heat shock protein 90 beta family member 1)
- GYG2 (glycogenin 2)
- AQP1 (aquaporin 1 (Colton blood group))
- ATG4B (autophagy related 4B cysteine peptidase)
- REG1CP (regenerating family member 1 gamma, pseudogene)
- FOXO3 (forkhead box O3)
- PTMA (prothymosin alpha)
- SMNDC1 (survival motor neuron domain containing 1)
- NQO2 (N-ribosyldihydronicotinamide:quinone dehydrogenase 2)
- SPPL2B (signal peptide peptidase like 2B)
- RFPL2 (ret finger protein like 2)
- FASTKD5 (FASTK mitochondrial RNA regulator 5)
- BTD (biotinidase)
- WASHC3 (WASH complex subunit 3)
- BSPRY (B-box and SPRY domain containing)

Down-regulated or lower (70):
GPRASP3 NCK2 FUBP1 ZSCAN16 PWP1 MAPKBP1 ARIH1 GHRHR BABAM2 DDX19A ATG12 CAPRIN1 FNDC3A ADCK2 ZYX CAB39 AKT3 ZZEF1 ZP2 ACSBG1 IGHM ARF4 ASMTL ZNF83 ITGA8
ZNF839 DAXX ABHD5 RAB3GAP2 DNASE1L2 CD27 ZNF93 AFF1 PRKG1 TRAPPC3 FZD8 CFAP68 HCN2 ZKSCAN4 HTR3A BMP3 P2RY2 WSB1 CUL4B RBCK1 ZNRF4 KPNA2 KDM6A AOAH PYGL
ARHGAP28 CPOX ASAP3 ZRSR2 ZSCAN12 ZNHIT1 POLR1HASP COCH ZNF84 CACNA1I ZNF821 BLNK ZPBP CAPNS1 ATXN1 HMGN5 CSF2RA P2RY14 ALOX5AP TLE6
